Screen: Cell essential genes in an FBXW7 mutant background in MCF-10A, Mutation: FBXW7 (ETG55294) del
Species: Homo sapiens
Database: BioGRID ORCS
Description: Authors screened for genes that were synthetic lethal with an FBXW7 mutant (FBXW7-17) upon KO|FBXW7-17 contained a 2093 bp deletion within FBXW7 (between genomic coordinates chr4:152328220 and 152330312)
Cells: MCF-10A (Mammary Epithelial Cell Line)
Setup: Timecourse, 2 Weeks, Mutation: FBXW7 (ETG55294) del
Phenotype: cell proliferation
Library: Human Improved Genome-wide Knockout CRISPR Library (CRISPRn, knockout, Cas9)
Format: Pool, negative selection
Genes scored: 17998
Analysis: Z-score based on MAGECK score
Study: Baxter JS (2023), PMID 37866880

Hits (462):
CENPM, SART3, COPS5, POLR2G, TOP2A, PTPA, EIF3D, HSPD1, PRMT1, PPP1R8, DNAJA3, POLD2, RPS21, RPS20, LONP1, PYROXD1, GINS4, TONSL, VPS25, TINF2, USP39, RTCB, DDX18, DHDDS, AARS1,
TTC27, DDX10, ATR, DOLK, PAK1IP1, DYNLRB1, CAD, NOP16, VCP, SF3B5, POLR2D, VMA22, TUBGCP4, EIF4A1, NCBP2, TPI1, SMC6, SNU13, NVL, SDHC, CDC27, ACO2, RAD51, NOL9, AURKB,
RPS19, GPN1, POLR2E, ATP6V1A, RAC1, ARHGEF7, H2BC3, DTL, ATP1A1, EEF2, RPL27A, LCMT1, GTF3C5, RBM39, NCAPD2, SARS1, MARS2, MYH9, KAT8, PHF5A, TOP3A, KIN, MVD, ANAPC11, DYNC1I2,
PRPF19, TSLIG1, HSPA9, BRF2, RPA1, UTP4, NUBP1, SMC5, CIAO3, FPGS, PMPCA, RFC5, PPAT, TUBG1, SUPT4H1, TAF1B, RPA2, PFDN6, ZCCHC9, CENPA, ATP5MF, RPAP1, RAN, PRPF4, TXNL4B,
EGFR, NEDD1, TARS1, POP4, TARDBP, SSRP1, CCT3, RBX1, ACTR6, SEC61A1, SPC24, RBMX, BIRC5, RRP12, THG1L, AHCY, RBBP4, QARS1, MRPL57, PRPF38B, NOC2L, KDM8, TXN, VIRMA, RPE,
UTP20, TXNL4A, SARS2, ACTL6A, PSMA2, MED30, DCTN5, ENY2, TAMM41, RABGGTA, MFAP1, MAGOH, NUCLEOLIN, GPN3, MRPL17, PTPMT1, XAB2, FBXO5, RPAIN, RPAP2, ATP6V1F, EIF2S3, GPS1, HAUS3, UBE2N,
CDC5L, UQCRC1, SNRNP25, RRP9, DDX52, BCS1L, KPNB1, UQCRFS1, BCL2L1, CFAP20, RARS2, SF3B1, TRPM7, PARS2, TPR, TFAM, CNOT3, SMC2, DLD, RPLP1, SLC25A26, TTI2, CNOT1, LYRM4, LSM10,
DDB1, POLRMT, ATP5F1A, ITGB1, LIAS, IARS2, SF3A3, HCCS, TCP1, PPCS, YJU2, DDX42, EIF4A3, RAD9A, TTI1, MRPL11, EIF3F, SMG6, PCBP2, U2AF1, DNAJC2, RPS3, NARS2, ATP5PB, TMEM242,
PSMB2, CDC7, DDX20, EXOSC7, MRPS16, ADSS2, VEZT, MRPL45, USP9X, TFB2M, THOC2, SSBP1, HNRNPM, PSMD11, DONSON, RPL7, STX18, CDK11A, THOC1, MRPL20, DCPS, RFC4, TSC2, COA7, NME6,
KIF18A, KIF11, MTBP, HSPBAP1, RPL21, MIS12, CIT, XPO1, POLG, CMTR2, RPS15, RPL38, MRPL55, ALG1L1P, YAP1, SPTLC2, MRPL51, PRC1, ADAT2, GTF2E1, HAUS5, UPF1, NUP155, DAP3, WDR7,
RPN1, COPA, CCDC59, ISG20L2, PSTK, SHOC2, BCL2L2-PABPN1, UNC45A, FXN, UQCRB, OPA1, RPF2, TIPRL, FARS2, COX20, DHX9, PAICS, HARS2, DDX46, ANAPC4, RPUSD4, PSMC2, CHEK1, MOCS2, EIF3L,
CDK1, EIF3A, ELP2, LSM2, TARS2, TFB1M, CUL1, ELP5, UTP11, COX5A, SLC30A9, DARS2, CDCA8, NUP93, SAP30BP, COA3, CAND1, RMND1, HDAC3, EIF3E, DDX59, GTF3A, ZNF780A, EWSR1, MRPS26,
OGDH, MRPL4, TFRC, UBE2S, PMM2, ZNF880, DOLPP1, TFDP1, H2AX, GCSH, MRPL54, TRUB2, EEF1A1, DHX29, TWNK, MRPL30, STRAP, TGS1, MATR3, TNPO1, MTG1, CYCS, MRPL28, MRPS24, H2AC12,
ALAD, UFD1, GFM2, RPS24, DDX23, TOMM20, GTF2F1, NSUN4, TSG101, MRPL12, POLE2, TAF13, TUBG2, FEN1, GPR87, COX15, MRPS9, FAM133B, SEPSECS, ZBTB17, PMF1-BGLAP, LCE2A, GATB, WARS2, MRPS6,
ZNF300, KRTAP5-10, FECH, CBX5, CSDE1, TMED2, ZNF85, UQCRQ, FH, CDT1, KDM2A, MAPRE1, UBE2C, WEE1, MNT, MAP3K7, ANGPTL7, SDHD, FOSL1, RAB6A, DDX28, SMARCD1, ENAH, CENPQ, MRPL40,
ZNF625, SMARCA4, NT5C3A, FZR1, IMPDH2, H2BC8, ANAPC15, MRPL35, ATP2B1, LIG3, SCO1, SMPDL3A, GTF2E2, PSMD1, IFNG, RFK, CEP112, FCER1A, CAB39, KNTC1, SPIC, DSG2, SKA1, DEFA4, DAXX,
BRD9, AQP10, CXADR, NEK2, BPIFC, UBE2V1, AURKA, ACVR2A, NONO, PSMD3, NKAIN2, ELOC, RAB31, MTERF3, FAIM, TMEM126B, FASTKD5, SMR3B, SCO2, LEMD2, KIF2A, TRA2B, FAM91A1, SLIRP, MYO9B,
CMIP, HSP90AB1, KLHDC2, ASIC2, FOXP2, RPP40, RNF4, KMT5B, CCDC82, EIF2A, AKR1B15, ZNF705G, HMGCLL1, GOSR1, NIPSNAP2, PCBD1, LIN9, GBE1, NDUFA8, MYADM, PITRM1, NPM3, CCDC73, SMAD4, CHAC2,
LST1, ZNF552, C11orf52, PDSS1, B4GALT4, RGPD4, SCAMP4, KRTAP4-11, RHOT1, ZNF441, IL20RB, MRPL19
